# PPM1A

Organism: Homo sapiens
Source: CM4AI KOLF21J CRISPRi Gene Perturbation Atlas, Harmonizome

Up-regulated genes (234):
A1CF, ABCC9, ABTB1, ACKR2, ACSL5, ACSM1, AFAP1L2, AIDA, ALDH2, ALPK2, ANO3, AOC1, APOBEC3H, APOH, ASAP1, ASXL1, ATF6, ATP1A1, ATRAID, B4GALNT2, B4GALNT3, BAP1, BCAP29, BCL2L15, BTN3A3,
C13orf46, C1orf87, C20orf202, C9, C9orf43, CALHM5, CBX2, CCDC152, CCDC87, CCN3, CDH15, CDHR5, CELA2A, CELF6, CEP290, CFAP45, CFB, CHRD, CHRNA1, CIMIP1, CLEC12A, COX8A, CPZ, CRIP1, CTXN2,
CYP2J2, DDC, DDTL, DOCK1, DPYS, DRICH1, EEF1AKMT4, ELMO3, ELOVL3, EOLA1, ERICH6B, F2RL3, FABP12, FAM135B, FBXL2, FBXW8, FOLR1, FOXP3, GABRA1, GABRA4, GALNTL5, GBA3, GBP2, GCNT3, GDF10,
GIP, GLIPR1L2, GNRHR, GOLGA8M, GP2, GPR35, GPRASP1, GPRC5A, GPRC6A, GSDMC, GSTT2, H2BC15, HK3, HLA-DQA1, HMGN4, HNRNPA1, HNRNPH3, HSPB1, HTR1D, HTR6, IER5L, INPP5F, IRX4, ITGB1BP1, IZUMO4,
KCNA6, KCNE2, KCNN4, KIF19, KL, LCN12, LCN2, LCP2, LDAF1, LGMN, LNPK, LOC122319696, LOC122526780, LORICRIN, LPAR1, LPO, LRP8, LRRC46, LRRC71, LRRC74B, LY6E, LY6H, MAEL, MAGEB17, MAJIN,
MAPK11, MAPK13, MBLAC1, MEIS1, MINAR2, MMEL1, MSANTD1, MSR1, MTNR1B, MUCL1, MUCL3, MUSK, MYADML2, MYH13, MYZAP, NAT9, NDUFA3, NDUFB1, NHLH2, NKPD1, NLRP10, NLRP8, NPAP1, NR1I3, NT5DC4,
OTUD6A, OXR1, P2RY2, PARP3, PBDC1, PEAR1, PEG10, PENK, PFKL, PIH1D2, PIK3R6, PITHD1, PLPP4, POC1A, POU6F2, PPP1R7, PRR14, PRR23A, PRR4, PTGIR, QRICH1, RASA4, RBP4, RDX, REEP1,
RIIAD1, RIMOC1, RNF148, RPIA, RS1, SCGN, SDR9C7, SEL1L2, SEPTIN14, SERPINB8, SERPINC1, SHISA8, SIGLEC15, SLC10A5, SLC22A10, SLC4A4, SLC51B, SLC6A2, SLC9B2, SLCO1A2, SLFNL1, SMCO3, SMIM23, SMIM45, SMPD1,
SPINK8, SPP1, SS18L1, STAT5A, SUSD6, TAS2R13, TEX261, TIMD4, TMEM106C, TMEM139, TMEM259, TMEM72, TMEM86A, TRARG1, TRIM29, TRIM67, TRIP13, TRIQK, TRMT6, TRPM1, ULK1, UTS2R, VTCN1, WEE2, WFDC11,
XKR3, ZBTB17, ZCCHC4, ZFAT, ZNF35, ZNF37A, ZNF534, ZNF703, ZNF726
